# Ronidazole

Organism: Homo sapiens
Source: Enrichr library LINCS L1000 Chem Pert Consensus Sigs
Set type: genes differentially expressed after treatment with a drug or compound
Resource: https://maayanlab.cloud/sigcom-lincs/#/Download

Up-regulated or higher (243):
ACAD8, ACTG2, AKAP12, ALDH1A1, ALDH5A1, AOPEP, ARHGAP12, ASMTL, ASS1, ASXL2, ATP2A3, ATP6V1A, AUH, AURKB, BAD, BANK1, BCAT2, BDNF, BHLHE41, BICC1, CACNA1D, CAMK2N1, CCDC6, CCNB1IP1, CCNG2,
CD200, CD55, CDS1, CEMIP2, CEP57, CETN2, CGA, CHAC1, CHEK2, CHST15, CIAO3, CILP, CKB, CLIC3, COL6A3, CPD, CRISP3, CSGALNACT1, CSK, CSTA, CWH43, CXCL9, CYB561, CYB5A, CYP2E1,
CYP4B1, DAPK1, DCLK1, DCN, DHRS2, DLK1, DNAJA3, DNAJC12, DPYSL3, DUSP2, DYNC2H1, E2F8, EGFL6, EGR2, EGR3, EIF1AY, EIF5A, EMX2, ENOPH1, EPCAM, ERMP1, ESRP1, ESRP2, EXPH5, FBXL14,
FBXO21, FHOD3, FRAT2, FZD6, GAL, GALNT12, GAS1, GLO1, GMPR, GNAL, GPATCH8, GRHL2, GSAP, HLA-DMB, HLA-DOB, HLA-DQA1, HMG20B, HOPX, HOXC6, HSPH1, IDH1, IFNAR1, IFRD2, IFT57, IL1R1,
IL20RA, IMPA2, INA, IVD, KDM5D, KIT, KLK2, KRT24, LAMA2, LAMA4, LMOD1, LRBA, LRPPRC, MAGEA4, MAOB, MAPK1, MCM2, MFAP2, MIPEP, MLF1, MOAP1, MSH6, MSMB, MTHFD1, MUC16,
MYB, MYBPC1, MYH10, MYO6, NBEA, NCALD, NCAPD3, NCOA2, NEDD9, NEFH, NEFM, NFATC3, NFE2L3, NKX3-1, NLRP2, NR4A2, NSF, NUDT15, NVL, OAT, OGN, OSR2, PAGE4, PAWR, PBX1,
PBX3, PCP4, PHACTR2, PHF8, PKP2, PLA1A, PLA2G7, PLAC8, PLEK, PLEKHA5, PLPP3, PPM1A, PPP3CA, PSAT1, PSG5, PSMC3, PTGIS, PTGS2, PTPN13, PTPN3, PTS, PUF60, PXDN, QPCT, RAD51AP1,
RAD54B, RALBP1, RALGPS1, RBM38, REXO2, RNF41, RPS4Y1, RRAS2, SCEL, SCGB1A1, SCGB2A1, SCNN1A, SELE, SELENBP1, SERINC5, SERPINB3, SERPINB9, SINHCAF, SIRT3, SLC15A2, SLC16A6, SLC17A6, SLC35F2, SLC44A4, SLCO1B3,
SLIT2, SMCO4, SNAP25, SOAT1, SORL1, SPOCK1, SPON1, SRD5A1, STARD7, STK39, STOM, SUOX, SYBU, SYT1, TARP, TBC1D8, TBC1D9, TFAP2C, TJP2, TMC5, TMEM135, TMEM254, TMEM70, TMPO, TMPRSS2,
TMPRSS3, TMSB15A, UBA5, UBE3B, UNG, USP18, VAMP1, VCAM1, VSNL1, WEE1, WLS, WWTR1, YAP1, YES1, YPEL5, ZHX2, ZNF185, ZNF750

Down-regulated or lower (245):
ABCC3, ACAA2, ADM, AGRN, AGT, AKR1B10, AKR1C3, ALDOB, ANPEP, ANXA1, AOC1, APOLD1, AREG, ARPC3, ASPH, ASPN, ATP1B3, ATP5F1E, BID, CA12, CCL13, CCL21, CD14, CD163, CDC25B,
CDC42, CDCP1, CDHR5, CDKN1B, CES2, CHGB, CIDEC, CLTB, CNR1, COCH, COL17A1, COL5A2, COL6A1, COL6A2, CPB1, CPM, CRYAB, CST3, CTSZ, CXCL14, CXCL5, CXCL8, CYP26B1, CYTL1, DEFA5,
DEFA6, DEFB1, DMBT1, DSC2, DSG3, EDN3, ELOVL1, EML3, EMP3, EPB41L2, EPHX1, EVI2A, F13A1, FABP1, FABP4, FAM107A, FCGBP, FCGR2A, FCGRT, FKBP11, GCG, GGPS1, GMFG, GNA11, GNAS,
GNG11, GOLT1B, GPA33, GPM6B, GPRC5A, GPRC5B, GPX3, GPX7, GRIA2, GSDME, GSTK1, HBEGF, HLX, HPGD, ICAM2, ID1, IFI6, IFIT1, IL7R, INAVA, ISG20, ITGA3, ITGAV, ITGB4, ITPRID2,
KDELR3, KLF2, KLF6, KRT14, KRT20, KRT6A, KRT6B, KRT81, LAMB3, LAMC2, LEPROT, LGALS3, LGALS4, LHFPL6, LIMA1, LRRN3, LSM5, LYN, MAF, MAFB, MAL, MALL, MARCKS, MCAM, ME2,
MFGE8, MGP, MICA, MMD, MRPS16, MS4A4A, MS4A6A, MSN, MT1X, MYO15B, NCF4, NELL2, NETO2, NME3, NPDC1, NPM1, NPY1R, NT5E, NTRK2, NUP93, OAS3, OLFM4, PARP12, PCDH17, PCDH9,
PCK1, PCOLCE2, PDGFC, PDZK1, PDZK1IP1, PFKFB3, PHYH, PI3, PKM, PLAT, PLAUR, PLIN1, PLIN3, PLK2, PLLP, PLOD3, PLTP, PLVAP, PODXL, PPARG, PPP1R16B, PROM1, PRSS3, PTX3, QKI,
RAB27A, RBKS, RBM34, RBP4, REG1A, REG1B, REG3A, RELB, RGS5, RNASE6, RPL36, RPS26, RRBP1, RTN4, S100A10, S100A11, S100A2, SALL1, SCAND1, SCGB2A2, SCO2, SDC2, SDC4, SERPINA1, SERPINA3,
SERPINE2, SFN, SFRP1, SGCB, SIRPA, SLA, SLC26A2, SLC75A1, SLC7A7, SLCO2A1, SLPI, SMOX, SNAI2, SPARC, SPINK1, SQLE, SSR4, STAB1, STUB1, STXBP2, TBCE, TCN1, TEK, TENT5A, TFPI,
TGFBR3, THBD, THBS4, TIMP4, TLR2, TM4SF1, TM4SF20, TMBIM1, TMEM158, TNFRSF25, TP53I3, TRAPPC3, TSPAN7, TYMP, VIL1, VPS28, YWHAB, ZBTB16, ZFP36L2, ZIC1
